# PSH-028

Organism: Homo sapiens
Source: Enrichr library LINCS L1000 Chem Pert Consensus Sigs
Set type: genes differentially expressed after treatment with a drug or compound
Resource: https://maayanlab.cloud/sigcom-lincs/#/Download

Up-regulated or higher (247):
SERINC5, CAMK2N1, MSMB, RPS4Y1, NKX3-1, GOLM1, MRTFB, TPM4, HGSNAT, DEPTOR, C1QB, MET, MAGEA6, APEX1, CYFIP1, SFRP1, CXCL13, PLXND1, CCL2, VAT1, TNFSF10, MLXIP, WEE1, PPL, VPS28,
B4GALT1, EDEM1, RGCC, EPAS1, NCOA4, MSLN, CHST2, C1QA, CDK19, GPATCH2, MS4A3, TFRC, VWF, NLRP2, BST2, FIS1, YME1L1, COG2, RAB13, PMM2, NXN, ARPP19, WNT5A, AKR1A1, CHI3L1,
ATP9A, SPTSSA, BANF1, STOM, CA2, LGALS2, DRAM1, CAPN2, CD44, SLC9D1, CELSR1, TMPRSS4, KAZN, EIF4G1, LAMB3, GAS2L1, MOCOS, FSCN1, TMEM100, MTUS1, PERP, CALM3, FUCA1, CAPN1, EFEMP1,
ENPP2, TTN, ABLIM1, SLC6A8, TOX3, ABCF2, NUPR1, SH3YL1, SMAD1, DNAJA3, CTNND1, PHLDA2, ITPR1, MALL, RAB25, ST6GAL1, SPOCK2, NACC2, PDAP1, SDC2, CHN1, GPX1, RAB4A, TGFBR2, PRSS8,
HLA-DQB1, CDK6, CEACAM6, MAOB, ENC1, EPB41L4B, PDE4B, VAMP5, TRAM1, SLC7A7, TNFRSF21, EPHX1, COMT, HOXA10, GPRC5A, SORBS2, BIK, RNPEP, GNPTAB, YBX3, ACVR1B, ADAMDEC1, CITED2, MID1IP1, SVIL,
RPS6KA2, LITAF, NRP1, ELANE, MAGEA3, DPYSL2, CXCL9, FTH1, TBC1D9, ADCY9, RAD23A, LAMP3, CD40, GANAB, S100P, PHACTR2, IARS2, CA12, AK1, LTBP2, SLC27A3, WWTR1, PDGFC, PAK4, ARHGEF3,
CADM1, PALLD, SLC30A5, GNS, CLDN4, SCNN1A, LY6E, LRP5, NDRG2, MEIS2, CSTA, PSCA, WFDC2, ARID1A, LOX, RNASE1, IGFBP2, TMPRSS2, SHB, MGP, SINHCAF, SFTPD, CTSH, CRYBG1, BFAR,
MICALL1, PEA15, USP13, HSPA8, TMSB15A, DENND1B, IL32, CHP1, ANOS1, CDS1, AQP3, CCL19, YAP1, CAPG, LPAR6, LMO4, RFC2, KCNN4, CTSB, ELAVL1, CAV2, SLC33A1, GABRE, GRHL2, LTBP3,
PPP3CA, ID1, CD3D, TMEM243, ETHE1, BAG1, ADO, GPNMB, NT5DC2, RNF130, TBL1X, CST3, TGM2, PPP1R3C, SLC1A3, STIMATE, C1R, SOCS1, TRIB3, RAD23B, DOCK4, LIMCH1, KRT19, AUTS2, OSR2,
IGSF3, AMIGO2, DCLK1, KRT13, STEAP3, OSBPL10, RNH1, CCNB1IP1, GSDME, LYZ, P4HB, ORC1, HNMT, KCNS3, VAMP8, MYO5C, IFRD2, GALNT1, FOLR1, PMP22, TPD52L1, ATP6V0E2

Down-regulated or lower (243):
AADAC, ABCA5, ABCA8, ACAA2, ACAT1, ACSL4, ACTG2, ADD3, ADGRG2, ADH5, ADK, ADM, AHNAK2, AKT3, ALG8, ANGPTL4, ANXA1, APOLD1, AQP9, AREG, ARHGEF40, ASPN, ATF3, ATP10B, ATP1A2,
ATP6V1D, ATP8B1, AVIL, BCHE, BEX1, CALCB, CALML3, CD300A, CD36, CDH19, CDH2, CEACAM7, CFB, CHAC1, CHN2, CHRNA3, CIDEA, CLCA1, CLIC4, CLTB, CPA3, CPVL, CRABP1, CRH, CRISPLD2,
CST1, CUTA, CX3CR1, CXCL14, CXCL2, CXCL5, CXCL8, CYP26B1, CYP2J2, CYTL1, DIP2A, DKK1, DKK4, DNAJB4, DNAJC6, DOK5, E2F2, E2F3, EDNRB, EGR3, EIF4E2, ELOVL4, ENPP1, F2RL1, FBXW12,
FCGR3B, FCN1, FGF1, FGL1, FRZB, G0S2, GAD1, GAL, GALC, GAS7, GCA, GGH, GLA, GNAS, GOLGA8H, GOLT1B, GPM6B, GRP, HAL, HAUS2, HBQ1, HILPDA, HMGCS1, HMOX1, HS3ST2,
HSD17B2, HSPA1A, HSPA2, HSPA6, ICAM2, IFI27, IFI6, IFIT1, IFIT2, IGF1, IGHMBP2, IL11, INA, INHBA, ISG15, ITM2A, JAKMIP2, JARID2, JCHAIN, KCNJ16, KCNK12, KDM3A, KIF1A, KRAS, KRT1,
KRT2, KRT20, L1TD1, LGALS3BP, LGALS4, LIPG, LPIN1, LRRC17, LSP1, LXN, LYPLA1, MATN2, MBP, MCOLN1, METTL5, MFAP3L, MIA, MPP1, MUC2, NAMPT, NAP1L2, NID2, NKX2-2, NPIPB3, NPY1R,
NR0B1, NSG1, NTS, NUP85, OAS1, OGA, OGT, OLFM1, PCDH8, PCDH9, PCK1, PCOLCE2, PCP4, PCSK1, PDGFD, PDGFRL, PDLIM1, PDZRN3, PELI1, PF4, PHACTR1, PIM1, PLAGL1, PLAT, PLIN2,
PLP1, PLXNC1, PNMA8A, POLR2I, PPBP, PPIF, PTBP2, PTH2R, QPCT, RELN, RGS4, RHBDF2, RIMS2, RP2, RPP40, RSAD2, S100A7, S100B, SAMD4A, SCG5, SCGB2A2, SDC3, SERPINA1, SERPINB2, SLC25A37,
SLC35G2, SLC47A1, SLC6A1, SLIRP, SPART, SPINK1, SPINK5, SRPX2, STEAP1, STK10, SYT1, TAC1, TBCB, TCEAL9, TFF3, TFPI2, THBS1, THBS2, THY1, TLR4, TM4SF4, TNFAIP6, TPBG, TSPAN3, TUBB2A,
TUBB2B, TXNDC9, TYRP1, UCHL1, UCHL3, UGT2B4, VCAN, VCL, VNN1, VTCN1, XPNPEP1, ZBTB20, ZIC1, ZNF160, ZNF329, ZNF586, ZNF721, ZSCAN18
